Organism: Mus musculus (genes given as human orthologs)
Source: ChEA3 benchmark signatures
Content: genes that go down after a single transcription factor is knocked out, knocked down or overexpressed (GEO study)

Genes (203):
A4GNT, AASS, ACOT1, ACSL6, AHSA2P, ALCAM, ALDH1L2, ALDH3A1, ALPI, AMBP, AMY1A, ANK1, AQP12A, AQP5, ARC, ARHGDIG, ASB11, ASGR1, ATP2B1, AZGP1, B3GALT5, BCHE, BCL2L14, BCL2L15, CABP2,
CBLIF, CBR3, CBS, CCKAR, CCL20, CD300LB, CDC42EP1, CFHR3, CFI, CHAC1, CHST2, CLCA3P, CLEC11A, CLPS, COL10A1, COPZ2, CPA2, CPN2, CRYM, CTRC, CTRL, CTSE, CUZD1, CYBRD1, CYP17A1,
CYP4B1, DEFA4, DUSP26, ECEL1, EGF, ELOVL6, EPHX1, EPS8L1, ERO1B, ERP27, EYA2, FADS6, FAH, FLRT3, FOXI1, FOXQ1, FTH1, FUT2, GAL, GAMT, GAST, GATM, GGH, GIP, GJB1,
GK5, GKN1, GNMT, GP2, GPER1, GPR155, GRAMD2B, GSTA1, GSTA2, GSTA4, HMGCS2, HPN, HSPA1A, HSPA1B, HYAL4, IAPP, IL18, IRAK4, ITIH4, KLK1, KRT86, KRTAP7-1, LPL, LRRIQ4, LYRM7,
MAT1A, MOGAT1, MPTX1, MT2A, MUC1, MUC3A, MUC5AC, MYLK3, NADK2, NR0B2, NR1I4, NUCB2, NUPR1, OMA1, OTOP3, PADI2, PAH, PAPSS2, PDIA2, PDX1, PGC, PIGA, PLA2G1B, PLA2G2A, PLA2G5,
PLEK2, PLG, PLXNA2, PNLIPRP1, PNLIPRP2, PORCN, PPIC, PPY, PRDM16, PRG2, PRSS1, PRSS3, PTF1A, PTGER3, PTGR1, PYCR1, PYY, PZP, RAB44, RALYL, RAP1GAP, RARB, RASD1, REEP5, REG3A,
RETNLB, RNASE1, RNASE4, RNF186, RPS4XP3, S100G, SAA3P, SCARB1, SCNN1G, SERPINI2, SGK1, SLC11A2, SLC13A1, SLC16A9, SLC19A3, SLC23A2, SLC26A6, SLC30A10, SLC37A2, SLC38A5, SLC40A1, SLC46A1, SLC4A7, SLPI, SMIM8,
SMPDL3A, SOSTDC1, SPP1, SPTSSB, SST, SULT1C2, SUN5, SYCN, TCEAL9, TEAD2, TFF2, TM4SF20, TM4SF4, TMED6, TMEM117, TMEM252, TMEM45A, TMPRSS15, TNNI1, TPD52L1, TRPV6, TTR, TULP2, UHRF1, VDR,
VSTM5, VTN, WFDC2

Experiment: PDX1 KO MOUSE GSE29048 CREEDSID GENE 387 DOWN
